Set: Acetazolamide-47 mg/kg in Corn Oil-Rat-Liver-0.25d
Species: Rattus norvegicus
Database: Enrichr library DrugMatrix
Set type: genes differentially expressed in rat or human cells and tissues after a compound
Resource: https://ntp.niehs.nih.gov/drugmatrix/

Up-regulated or higher (298):
Pigr Ccdc126 Hsd17b2 RT1-Da Fkbp1a Yipf5 Apoe Rheb Ipo7 Tcp1 RGD1564906 Atp6v1c1 Pgap2 Psma6 Agxt2 Cd302 Pah Ranbp1 Nudt4 Enpp2 Slc40a1 Igfbp3 Kansl2 Tspan12 Naxd
Mat2b RGD1561181 Atp2b1 SULT1C1 Akr1d1 Fem1b Apoa1 Cyp2c6 Tat Rnf128 Tgif1 Usp2 Pgk1 Dusp7 Acsl4 Pfkfb1 Pgam1 Rbp1 Rpl10a Jagn1 Ugt2b15 Zeb1 Grpel1 Gdi2 Ptgr1
Dnajb9 Slc27a2 Cyp2c22 Ndufb11 Baat Amacr Prdx4 Sc5d Tmed2 Sod1 Mrpl16 Srsf11 Dcxr Use1 Aif1 Ybx3 Rps8 Cp Gclc Uox Hnrnpa1 Mpnd Akr1c14 Tmem50a Cdc42
CES5 Itih4 Nr1i2 Ppp1cc Atrn Tmed7 Proc Ndufa5 Mxd4 Psmb7 Acp2 Timm8a1 C9 Tmt1a Bola1 Apcs Hspa8 Cldn3 Acadm Eif2s1 Sds Pitpnb Nudt21 Xirp1 Alcam
Txn1 Lrpap1 Ube2b Ndufs7 Iah1 Pawr Nedd4 Timm13 Arl1 Gjb1 Ddx6 Ammecr1l Mrps31 Ostf1 Hao2 Alad Rps6 Rbm25l1 Sccpdh Rpp14 Tram1 Glyatl2 Stap2 C1h11orf58 Nr0b2
Cnn3 Mrfap1 Pon1 Rps19 Dnajc15 Mrps24 Tmem256 Mgmt Polr2i Tnfrsf9 Atp5po Adh4 Ttc1 Vtn Nit2 Snx3 Rpl23 Ivns1abp Ctsl C17h6orf62-ps1 Copb2 Lamp1 Gars1 Btf3 Pnp
Babam2 Sult2a1 Fabp7 Pmpca Wbp1l Cstb Orm1 Mat1a Maob Lyve1 Cbr4 Psmg1 Il1rap Gys2 Hacd2 Pdpk1 Sdf2l1 Osbpl9 Pdia4 Eif5 Apoa5 Zfand6 Bri3 Pck1 Serpina3c
C1qc Psme1 Tob2 Acads Ptgis Selenow Gck Hddc3 Zfp354a Mtarc2 Mpst Mrps7 Ldlr Map3k12 Serp1 Nipsnap1 Cfi Hacl1 Cpt1a Gda RGD1563521 Slc25a20 Rpsa Msl2 Fhip2a
Slc22a7 Fcgrt C8b Mtarc1 Fmo1 Fmo5 Dpys Slc2a2 Hoga1 Bcas2 Ywhah Serpind1 Gapvd1 Srsf5 Pgrmc1 Tfrc Scarb1 F5 Npm1 Dynll2 Dram2 Desi2 Uso1 Gne Cops9
Atp6v1h Cyp2e1 Ak3 Gusb Guk1 Dmgdh Immt Alas2 Atp1b3 Wdr12 Hprt1 Dpyd P4ha2 Adi1 Churc1 Plpp3 Creg1 Erlin1 Clic2 Mtch2 Ubqln1 Cxxc5 Srm Myd88 Cept1
Acadl Ubl4a Swi5 Plcg1 Sparc Naxe Slc37a4 Mbl1 Cideb Ppif Nedd8 Vps29 LOC679725 Arf5 Abcb6 Sec11a Pemt Rack1 Lsr Bzw1 Tyrobp Furin Pnpla2 Csde1 Rpl6
Gc Canx Herpud1 P4hb Klf9 Pigu Npc2 C4bpa Polg2 Rab29 Psma1 Spp2 Serpina3m Socs2 Adtrp Pdia3 Cyp1a2 Ddc Tns1 C18h18orf32 Cib1 Puf60 Avpr1a

Down-regulated or lower (302):
Abat, Abcb11, Abtb2, Acaa2, Acat1, Acly, Acox2, Acp3, Acss2, Adhfe1, Adipor2, Adora3, Adra2b, Auh, Agpat2, Agt, Akap4, Akr1a1, Alb, Aldh3a2, Aldh6a1, Amfr, Anapc11, Anapc5, Ang,
Anp32a, Anpep, Aox1, Apoa2, Apoc1, Arap1, Arg1, Arhgef19, As3mt, Asgr2, Asic3, Atp5f1a, Atp5f1c, Atp5mc1, Atp5mc3, Atp5mf, Azgp1, Bach1, Banf1, Bckdhb, Bkgd, Bsg, Btg2, C13h1orf115, C1qa,
C2, C3, C4bpb, C5l1, Ca3, Capn15, Carhsp1, Cavin3, Ccl6, Cd74, Ces1c, Chmp5, Chpt1, Chst10, Cisd3, Clpx, Clta, Cmbl, Comt, Cox5a, Cox7b, Cpb2, Crat, Crot, Crym,
Cth, Cxcl12, Cyp2c11, Cyp3a18, Cyp3a23-3a1, Cyp51, Cyp8b1, Dapk1, Decr1, Dgat2, Dhrs3, Dlc1, Dnase1l3, Dusp2, Ebpl, Echdc2, Eci3, Eef1b2, Ehhadh, Ei24, Esd, Etfb, Ethe1, Exosc5, Faap24,
Fabp1, Fads1, Fads2, Fah, Fam76a, Fasn, Fbp1, Fbxo9, Fetub, Fgb, Ftcd, Fth1, G0s2, G3bp2, G6pc1, Gadd45a, Gamt, Gbe1, Gcgr, Gchfr, Gckr, Ghdc, Gk, Gldc, Glod5,
Gnmt, Grhpr, Gsr, Gsta2, Gstm1, Gsta3, Gstt3, Hhex, Hibadh, Hmga2, Hmgcs1, Hnrnpk, Hp, Hrg, Hsd17b10, Hsd17b6, Hspa5, Hspe1, Ibsp, Icam1, Id2, Inhbe, Insig2, Irak1, Irf2bpl, Isca2,
Kank1, Katnbl1, Kcna2, Khk, Kmt2b, Kynu, Lactb2, Lamtor2, Ldha, Ldhal1, Lgals8, Lhfpl3, Lipc, Lyplal1, Mag, Map2k5, Mgat3, Mgat4b, Mgst1, Mif, Mmp2, Mrps35, Mrps5, Msantd5, Msmo1,
Msrb1, Ndfip1, Ndufa3, Ndufb7, Ndufs2, Ndufv2, Ninj1, Nipsnap3a, Nlgn2, Nme2, Nme3, Nptxr, Nr1h3, Nr1h4, Nrep, Nsdhl, Nupr1, Oaf, Optn, Os9, Osgin1, Pabir1, Pacc1, Papss2, Park7,
Pcbp1, Pecr, Perp, Pgap6, Pgrmc2, Pklr, Pmvk, Pnrc1, Pon2, Popdc2, Ppcs, Ppp1r3c, Ppp2r5e, Ppp4r3a, Prdx1, Prelid1, Prodh1, Prph, Pts, Pxmp2, Rab17, Rab8b, Rai14, Ran, Rarres2,
Rcbtb2, Rdh11, Reep6, Retsat, Rfc1, RGD1565157, Rida, Rnase4, Rnf10, Rpl10, Rpl12, Rpl29, Rpl32, Rpl35a, Rpl39, Rps11, Rps15, Rps17, Rps20, Rps3a, Rrp7a, Sars1, Scn4a, Scp2, Sdhb,
Selenbp1, Selenof, Selenop, Sephs2, Serpina10, Serpina3n, Sert1, Shfl, Shmt2, Slc19a2, Slc22a18, Slc25a25, Slc66a2, Slpi, Smad5, Smim14, Smpdl3a, Spon2, Srd5a1, Stac3, Stard10, Stmp1, Sult1a1, Sult1b1, Sult1e1,
Sumo3, Tacr1, Tbca, Tln2, Tmbim6, Tmed9, Tmem150a, Tmem176a, Tmem205, Tmem248, Tnfsf12, Tpsb2, Tpt1, Tsc22d1, Tsku, Tspan31, Tst, Tubb4b, Upb1, Uqcrh, Vegfa, Vkorc1, Vmp1, Vps51, Wdr83os,
Zfp36l1
